Organism: Rattus norvegicus
Source: Enrichr library DrugMatrix
Set type: genes differentially expressed in rat or human cells and tissues after a compound
Resource: https://ntp.niehs.nih.gov/drugmatrix/

Up-regulated or higher (316):
Aadat, Abhd8, Acaa2, Acadl, Acp2, Acss2, Acta2, Acyp1, Adhfe1, Adora3, Adra1b, Adtrp, Auh, Aldh6a1, Alpk3, Amfr, Anapc2, Ankrd13c, Anxa1, Araf, Arfgef1, Arl8b, As3mt, Asic3, Asxl1,
Atg12, Atp2b1, Atp5f1a, Atp6v1f, Baat, Banf1, Baz1b, Bbs2, Bckdhb, C1h11orf58, C5h1orf210, C9h2orf69, Ca2, Capn15, Ccl6, Ccng1, Cd74, Cdc42, Cdc50a, Cdkn2c, Cdv3l1, Chchd3, Chd1l, Chpt1, Chst10,
Churc1, Cib1, Clpx, Clta, Cltrn, Cmbl, Cnot10, Cpeb4, Cxxc5, Cyb5a, Cyp1a1, Cyp2e1, Dab2ip, Dapk1, Ddx24, Decr1, Diaph1, Dnaja2, Dpp7, Dusp11, Dusp2, Dync1i2, Ece1, Ehhadh, Eif3h,
Eif4a1, Emc3, Enpep, Ephx1, Eps8, Erlin1, Etfb, Ethe1, Etnk1, Ewsr1, Faap24, Fam120a, Farsb, Fbxo22, Fbxo9, Fhl1, Fkbp5, Fmo3, Foxa3, Foxn3, Ftcd, Fth1, Fzd5, G6pc1, Gadd45a,
Gamt, Gatad2b, Gclm, Gda, Ghdc, Gk, Glod5, Glyatl2, Gnpnat1, Gpha2, Gpx3, Gsta2, Guk1, Hadh, Hdip1, Herpud1, Hibadh, Hif1a, Hmga2, Hmgb1, Hnrnpk, Hrg, Hsd17b10, Ibsp, Id1,
Id2, Igfbp3, Il33, Immt, Inhbe, Inmt, Irf2bpl, Itprid2, Ivns1abp, Jade1, Kank1, Katnbl1, Kcna2, Kdelr2, Klhl22, Kmt2b, Kti12, Lage3, Lamtor2, Leng9, Lhpp, Lmcd1, LOC103690178, LOC690109, Lsm5,
Luc7l2, Marchf6, Mat2b, Mccc1, Med1, Mgat3, Mgp, Mmp2, Mrpl28, Mrpl43, Mrps30, Mrps5, Mrps7, Mtarc2, Mtrf1l, Mtss1, Mtus1, Ndfip1, Ndufa5, Ndufb11, Ndufb8, Ndufs6, Ndufv2, Nek9, Nfe2l2,
Nifk, Nit2, Nlgn2, Nme2, Npc2, Nptxr, Odc1, P2rx2, Pabir1, Pacc1, Papss1, Pbld1, Pcbp1, Pck1, Pecr, Perp, Pex11a, Pfdn5, Pgcka1, Pip5k1c, Pkd2, Pklr, Plaat3, Pld2, Plpbp,
Pnpla2, Pola2, Popdc2, Ppcs, Ppp4r3a, Prodh1, Prpsap2, Psmb4, Ptcd3, Ptpn7, Purb, Pxmp2, Rai14, Rapgef5, Rbis, Rbm25, Rbm3, Rbm39, Rbp1, Ren, Rfk, RGD1564906, Rida, Rnasek, Rnf128,
Rnf19a, Rpl23, Rpl29, Rpl35a, Rpl6, Rps17, Rps20, Rps3a, Rps5, Rps7-ps20, Rps8, Rrp7a, Rsl1d1, Rtcb, Rtl8a, S100b, Sar1b, Sars1, Sccpdh, Scn4a, Sec23b, Serpini2, Shmt2, Skic8, Slc22a12,
Slc25a25, Slc25a45, Slc7a12, Slco1a1, Slk, Slpi, Smad5, Snrpel1, Snx5, Sod1, Son, Sorbs1, Sox18, Spag9, Spon2, Spp1, Srrm2, Ssna1, Stard10, Stradb, Stt3b, Sub1, Suclg1, Sult1a1, Sult1c2a,
Swi5, Tacr1, Taf4, Tarbp2, Tceal8, Tgoln2, Timm10, Tln2, Tmem150a, Tmem252, Tmem50a, Tnf, Tnfrsf11b, Tns1, Tpd52l2, Tpt1, Trak1, Trnt1, Trpm7, Tsc22d4, Tspan3, Txnip, Uba2, Ube2b, Ubl3,
UGT1A6, Umod, Uqcrh, Urod, Use1, Usp2, Usp33, Usp5, Vegfa, Vmp1, Vnn1, Vps51, Wdr13, Xylb, Ywhae, Zc3h15-ps3

Down-regulated or lower (284):
Armc10, Cox7b, Hoga1, S100a1, Gclc, Nit1, Copa, Glmp, Mrps25, Manba, Slc7a7, Tmem14c, Anxa5, Prkra, Atp5po, Slc38a2, Atp5mc2, Lactb2, Acsl4, Rab11a, Cnpy3, Fbln5, Acy1, Tuba1b, Tm9sf4,
Sdhb, Slc6a8, Fn3k, Rpl10, Apoe, Rpl12, Phpt1, Ndufb5, Rpl32, Babam2, Ogt, Calm3, Atp6v1a, Cd63, Pdcd6ip, Ak3, Isyna1, Dio1, Ggh, Wls, Pts, Akr1b1, Sert1, Hk1, Hsd11b2,
Psmb3, Pah, Gars1, Tagln, Slc3a1, Stmp1, Idh3g, Degs1, Hp1bp3, Sf3b2, Coa5, Fbp1, Arpc1a, Maf1, Pdzd11, Hsbp1, Fahd1, Ywhah, Vdac2, Slc19a1, Cxcl12, Rpl10a, Uap1l1, Tmem50b, Col4a1,
Plekhb2, Phb2, Higd2a, Trim28, Fmo1, Hadhb, Ppp1cc, RGD1561181, Igfbp5, Msmo1, Stmn1, Ces1c, Ltbp4, Tgm2, RGD1565157, Slc17a5, Tubb4b, Scnm1, Psmd13, Atp6v1c1, Kifc1, Selenoh, Lrp2, Txn1, Acat1,
Dcxr, Nap1l4, Lgals3bp, Slc37a4, Anapc11, Rps15, Kiaa1191, Tmem147, Atp5f1d, Lrpap1, Ndufb10, Gabarap, Micos10, Serp1, Psme1, Msrb1, Csde1, Haao, Wdr83os, Taldo1, Ppp1ca, Ccdc47, Nr2f6, Ap2m1, Tln1,
Plpp2, Psmb7, Gstt3, Serf2, Cuta, Anpep, Mrps23, Slc25a3, Slc22a2, Atp5pb, Rnpep, Sptbn1, Cox5a, Cycs, Cox14, Krt7, Psph, Galnt11, Lamp1, Proc, Pgk1, Ctbp1, Ldha, Mbd3, Prdx2,
Pole4, Rnf10, Hao2, Mcee, C13h1orf115, Fxyd2, Mrpl17, Tst, Sesn1, Cnot7, Grn, Sparc, Trim35, Nubp1, Erp29, Timm17a, Abhd14b, Dusp7, Pkig, H1f0, Rnf5, Slc4a4, Park7, Mrps24, Iah1,
Atp5mc1, Lamtor1, Psmd2, Cyp4a8, Calb1, Folr1, Gatm, Sumo3, Dus1l, Copz1, Pfdn2, Adss2, Canx, Ctsh, Slc6a18, Mpc1, Atp5mc3, Cops9, Slc22a18, Khk, Plac8, Tmem176a, Bckdk, Pccb, Espn,
Trim11, Tprg1l, S100a4, Septin4, Hbs1l, Nudt16l1, Epcam, Igsf11, Btf3, Acadm, Samm50, Gdi2, Snw1, Nedd4, Pgam1, Nfib, Rpl39, Ctdsp1, Timm13, Ephx2, Acsm2, Bsg, Dpp4, Ndufaf8, Gstp1,
Mrps16, Ypel3, Glul, Atp1b1, Cryab, Bola3, Hspa8, Spp2, Ldhd, Tubb5, Eef1b2, Uso1, Sdhd, Tmlhe, Ndrg1, Tff3, Timm23, Rps19, Sostdc1, Pdzk1ip1, Selenop, Tpm4, Pgrmc1, Bkgd, Osgin1,
Vamp2, Tsc22d1, Atp5f1c, Nrep, Comt, Snx3, Thada, Retsat, Pttg1ip, Tmem256, Mrpl15, RT1-Da, Dram2, Agxt2, Rab29, Bach1, Crtap, Akr1a1, Sc5d, Smpd1, Puf60, S100a16, Pitpnb, Srsf5, Clic2,
Clcnka, Ppp2cb, Klc1, Fads1, Ctsd, Prelid1, Nnt, Prph, C18h18orf32

Set: Simvastatin-15 mg/kg in Corn Oil-Rat-Kidney-1d
